ZNF141
Homo sapiens, CM4AI KOLF21J CRISPRi Gene Perturbation Atlas, Harmonizome

Up-regulated genes (242):
A3GALT2, ABCA10, ABCD2, ABCG5, ADAD2, ADGRA1, ADGRB1, AKAIN1, ALX1, AMELX, ANKDD1A, ANKRD63, ANXA2R, APOL5, ARHGDIB, ARHGEF4, ARMCX2, ASB15, ASIC3, BIRC7, BTNL8, BZW1, C12orf57, C13orf46, C15orf62,
C16orf78, C1GALT1C1L, C1orf141, C1QL4, C2CD4B, C2orf66, C3AR1, C6, CAMSAP2, CAPN8, CARNS1, CCDC154, CCL5, CD22, CD27, CD300LF, CDHR5, CERS3, CFAP107, CFC1, CFI, CGA, CGB1, CGB7, CIB1,
CIMIP4, CLDN16, COQ8B, COX5A, CRYBB2, CRYGA, CSF1R, CTSF, CYB5D2, CYFIP2, CYP4A22, CYRIA, DBH, DCAF4L1, DENND1C, DEPP1, DLX3, DNAJB13, DRD2, DSG2, EEF2, EFCAB11, EFCAB12, ENPEP, EPHA1,
EPPIN, ERBIN, ESPNL, ESRRB, FAM3D, FAM90A12, FBXO47, FCMR, FOXS1, FXYD3, FZD6, GATA5, GDA, GDF9, GMFG, GOLGA8R, GPR149, GPR4, H2AC1, H2BC3, HAPSTR1, HHATL, HHEX, HHLA2, HLA-DRB5,
HPX, HSPB6, HTRA4, ICAM2, IFT74, IL31RA, IL5, IRF3, ISX, ITGA11, ITIH3, JAML, KCNE1, KCNJ9, KIAA0040, KIF23, KLHL41, KRT7, KRT80, LDLRAD2, LGI1, LIMK2, LIMS3, LIPA, LMNTD1,
LRCOL1, MAGEB2, MAP3K19, MAP3K7CL, MIEF1, MTNR1B, MUC21, MVB12B, MYADML2, MYBPHL, MYO1G, MYOM2, MYT1L, NCKAP1L, NDRG2, NDUFB6, NFS1, NGB, NHLRC1, NLRP11, NLRP3, NPAS4, NPSR1, NR4A3, NUTM2B,
NUTM2F, NXPE1, OOSP1, OR6F1, OSBPL7, OXT, PAGE4, PAIP2B, PCDHB15, PCDHB4, PGA3, PGR, PHETA2, PHLPP2, PLB1, PNLIPRP1, POU3F2, PPY, PRKD2, PTCHD3, PTCRA, PTPRC, RARS1, RAX, RFX4,
RHAG, RIOK3, RNF113B, RRH, RTL9, RWDD4, S100A3, SAA4, SACK1C, SAP130, SASH3, SCGB3A1, SEPTIN12, SGCA, SLC11A1, SLC12A9, SLC17A1, SLC36A2, SLC5A7, SLC6A13, SLC6A3, SLC7A4, SLX1A, SMIM22, SMIM31,
SMIM36, SNTN, SNX1, SNX16, SPDYC, SPTBN5, SPZ1, SSTR1, STMN4, STX10, SYCP3, SYN2, SYT11, TAF1L, TAFA4, TAS1R2, TAS2R46, TBC1D10C, TBX1, TDRD10, TEAD1, TFAP2A, TMEM151A, TMEM156, TMEM198,
TMEM31, TMPRSS11D, TMPRSS4, TMX3, TNFAIP3, TPPP, TSGA13, UNC45B, USP6, VSTM1, VTCN1, WFDC3, WWC1, XAF1, ZNF827, ZNF98, ZP2
